# CPC013 A549 6H-BRD-K52914903-10.0

Organism: Homo sapiens
Source: Enrichr library LINCS L1000 Chem Pert
Set type: genes differentially expressed after treatment with a drug or compound
Resource: https://clue.io/

Up-regulated or higher (110):
ACTG1, ACTL8, ADAMTS2, ADCY2, ADGRB1, ADM, AHNAK, AK2, AKR1C1, AMT, AMZ2, ANGPT2, ANK2, AOAH, AQP1, ARFRP1, ARHGAP15, ARL3, ARMH3, ARTN, ASB4, ASMT, ATP6V0C, ATXN7L1, AURKA,
AZI2, B3GALT1, B4GALT1, B4GALT3, BABAM2, BAHD1, BAIAP3, BCAT2, BCL7A, BEND5, BEST2, BGN, BIN1, BLNK, BLOC1S1, BRD4, BRF2, BTBD7, CALM1, CASKIN2, CASP10, CASP6, CCL19, CCL5, CD8B,
CDC5L, CDK10, CENPM, CHI3L1, CLDN18, CLDN7, CLN3, CLN5, CLSPN, CPNE6, CPS1, CPS1-IT1, CREBBP, CRNN, CYP3A43, DDR1, DDX10, DDX19A, DENR, DEPDC5, DHRS12, DNAAF2, DOCK9, DOK4, ECEL1,
EHD1, EIF1AX, EPHB1, ERAP1, ERG, EVA1B, EXOC3, FMO2, FOXG1, FXYD5, GATA3, GDI2, GPAA1, GPATCH8, GRID2, GYPA, GYS1, H4C4, HADHB, HEMK1, HESX1, HLA-DRA, HNRNPH2, HNRNPH3, HSF1,
ICAM3, IGHM, IPO13, KDSR, PLSCR1, PRKAR1A, PRKAR1B, RNPS1, TNFRSF4, UBE3C

Down-regulated or lower (159):
ACD, ACLY, ADARB1, ADCY9, ADK, ARL2BP, ATF1, ATF5, ATG4A, ATXN2L, AVEN, BIRC5, BNIP3, BRD3OS, CALU, CASP1, CDC42, COL4A3, CPD, CRK, CTTN, CUL9, CXCL2, CXXC1, CYCS,
CYSLTR2, DMWD, DTL, DTNA, EDA2R, FAH, FCGR2C, GABPB1, GAPDH, GMFB, GOLT1B, HAVCR1, HERPUD1, HNRNPA3, HSPG2, HTR5A, HUNK, HUS1, IBTK, ID3, ID4, IDH3B, IDUA, IER3IP1, IGF1R,
IGFBP1, IGHM, IGHMBP2, IL12A, IL17RC, IMPDH1, INTS9, ITGA4, ITGB5, ITGB6, ITIH4, ITPR1, ITPR2, ITSN1, JUN, KCNA10, KCNA2, KCND3, KCNK5, KDM4A, KIF5C, KLHL26, KLHL9, KLK13, KRT31,
L1CAM, L1TD1, LAG3, LAMB4, LETM1, LMO4, LMX1B, LPCAT4, MACO1, MARS1, MFNG, MPP3, NEMP1, NFATC4, NOS2, NOX4, NPAS1, NPAS2, NPEPL1, NPM1, NPR2, NPY, NR0B1, NR0B2, NR4A3,
NRG1, NRP1, NSUN6, NUP88, OAZ2, OPRM1, PGAM1, PKIG, PKLR, PPFIBP2, PPIA, PPP1R14B, PRDM5, PRNP, PRPF4, PRR14, PTGES, PTPN21, PTPN22, PTPRC, PYGO1, QARS, RAB11FIP2, RASAL2, REEP5,
RELB, RFPL2, RGS5, RGS9, RPA1, RPA2, RPL18, RRAGA, RREB1, SHTN1, SIRT3, SLC26A1, SLC29A1, SMYD3, SULT1E1, SYNRG, TADA3, TAOK2, TAPBPL, TCF12, TCFL5, TGFBR2, TGM5, TIMP3, TJAP1,
TM4SF1, TMT1A, TRAM2, TXNRD1, USP7, WNT7A, WSB2, ZKSCAN5, ZSCAN32
